NPHS2
Homo sapiens, Harmonizome dataset LINCS L1000 CMAP CRISPR Knockout Consensus Signatures

nephrosis 2, idiopathic, steroid-resistant (podocin). This gene encodes a protein that plays a role in the regulation of glomerular permeability. Mutations in this gene cause steroid-resistant nephrotic syndrome. Alternative splicing results in multiple transcript variants. [provided by RefSeq, Jul 2014] (NCBI Entrez Gene Database, 7827)

Link: https://ncbi.nlm.nih.gov/gene/7827
Set type: gene perturbation
Association: gene-gene associations by differential expression of gene A following perturbation of gene B
Measurement: gene expression by L1000 assay

Increased expression (250):
RPS4Y1, EIF1AY, KDM5D, FABP7, CSTA, S100A8, FIS1, ASCL1, CASP10, PTPRZ1, FXYD3, PADI2, CLIC5, HBB, DDX3Y, ITM2C, CLCA4, IKBKE, SORL1, S100A9, ANXA1, NTRK2, FABP5, LGALS13, LXN,
GNAQ, KRT13, CXCL8, CEACAM7, BMP7, ALDH5A1, POSTN, CEACAM5, LY6D, RCBTB2, PMP2, KRCC1, BHLHE41, GPA33, NFATC3, LTA4H, PRDX4, SELL, IFITM1, ALOX5AP, CASP1, PTHLH, CRABP1, LPAR6, SPRR1B,
S100B, ME2, ABCG2, ATP10B, KRT15, GGH, GPM6B, RBM34, FAR2, ID4, TMEM255A, IFI16, TP63, CDH3, SYNGR3, CDH1, CCNA2, IL2RG, APOBEC3B, CTSS, CETN2, DCHS1, CHEK2, CD48, OPTN,
MMP12, PSMD10, AHCYL2, ATF3, LTF, GALNT3, TFF3, TARBP1, GAP43, FGFBP1, CHI3L1, FAM107A, USP9Y, GCA, ESRP1, MAL, SLC15A2, NAMPT, SLC26A2, NEK7, TSPAN7, PFDN4, PTGER4, NDFIP1, PIP5K1B,
NUP37, CLDND1, GABRP, JCHAIN, ANKS1B, FMO3, CLDN7, FGF1, CD96, PDE4B, KBTBD11, AUTS2, LBH, CLC, SRI, ADD3, SH3YL1, NKX2-1, NLGN4X, DENND1B, MS4A12, S100A12, UGP2, CLEC5A, IL27RA,
PAK1, NMRK1, TARP, MAD2L1, COMMD10, DLGAP5, ARPC5, CCR2, FOS, CXCL12, TADA2A, RAB11FIP1, PDLIM1, UCHL1, B4GALT6, AKAP8, PTPRN2, TM7SF3, GINS2, MS4A3, FLI1, SIDT1, CLDN8, PUF60, POP5,
GALNT6, ACAT1, HOPX, CAPRIN1, RET, ANXA2, AGA, FABP1, AQP3, MPO, PITX3, MRPS33, CEACAM6, TRIM22, SPRR3, PCTP, SOX10, ERAP2, CCNG1, AGTPBP1, FAM171A1, TP53I3, OSTF1, HSBP1, TNNC1,
FEZ1, GPR65, TMEM100, OLFM1, RETREG1, MNDA, DUSP11, SPOCK2, NAE1, EMP1, DHFR, MUC4, NUDT21, NDRG2, MECOM, RLN1, CALML3, EYA2, GIMAP6, LGALS1, BAALC, DOK5, BCL2L14, SYK, SLAMF7,
MRPL19, TMEM231, DNAJC7, SCN3A, TACSTD2, KRT6A, ENPP4, TNFSF10, SPAG1, DAZAP2, GZMA, RAB25, CES1, DNMT3A, CYP2J2, THBS2, SPINK5, TFDP1, ARPC1A, KIFAP3, TNFAIP3, S100A7, CHD7, SRPX2, CCND2,
PLEKHB1, GSTA4, DNAJC10, DSG3, GIMAP4, MELK, SOX11, SMAGP, AGTR1, PLPBP, SLC35A5, HSPA8, BBOX1, RFC5, HERPUD1, MCM10, SLC27A2, ACOT13, PTBP3, NOX1, ADAM28, SPRY2, SLC2A5, BUB1, LSM1

Decreased expression (250):
XIC, OXA1L, SLC38A1, TSPAN4, DNAJA3, HS2ST1, GJA1, PLAAT3, SMC1A, AMDHD2, AMIGO2, SRC, CTSA, BMP4, NEAT1, BASP1, SOX9, COL6A2, GULP1, IL1R1, GSTM3, TFPI2, RAMP1, GOLGA8A, WDR7,
LAMB1, TMSB15A, COL7A1, SLCO4A1, SERPINE2, SSBP2, SKIC2, OSBPL10, ANPEP, ARHGAP29, F13A1, ACADVL, CCL19, AHNAK2, REEP1, COL6A1, TGFB1I1, IRS1, SLC20A1, FOXF1, LOXL2, PDZRN3, MET, COL6A3, CXCL9,
STXBP2, ZNF91, SPOCK1, PLXNB2, PLIN2, CLGN, TM4SF4, POLR2D, REC8, CDR2L, TBC1D8, FILIP1L, AKR1C3, MICAL1, NAXD, LTBP2, CCNL2, SEPHS2, INHBB, COL18A1, ADCY9, RBPMS, LOXL1, ACVR1, FADS3,
BRD4, AKR1C1, TUBA4A, PYGB, ATG4B, SPON2, CITED2, VCL, UBR4, FLNA, PRKCSH, SDC4, EZR, SCUBE2, SULT1C2, PKM, DEGS1, EHD1, PMP22, DDAH1, RTN2, MITF, PROS1, ARPC4, NBEA,
MYRF, PKD2, MAF, SEMA3C, ARL8B, INTS6, PLEC, CPS1, ZSWIM8, TNFRSF10B, ATG2A, BCAR3, INTS1, APOD, UGT2B28, SLC4A2, TNS3, CBX6, CDC42EP3, FST, FUCA1, TSPAN9, TATDN2, CYTH1, ABCC3,
BANP, NHS, RNF167, ZFP36L1, PKD1P1, PHACTR2, CLCN7, SLC7A8, CHAC1, TNK2, ATP6V1D, NAPA, MEIS2, SQSTM1, PRSS3, VEGFC, RAI2, CALD1, MGLL, DVL1, EVA1B, NXN, AKR1C2, UBA1, RTL8C,
SNRNP70, ALDH2, SMARCA1, CCL13, VWF, F5, AGRN, CHKB, PDLIM4, PKD1, WNT5A, ZDHHC6, CST1, MT1F, UBXN1, COL15A1, PRKACB, SLC3A1, ROR1, MIR22HG, INPP5A, TCIRG1, STC1, PLOD2, AOPEP,
EHBP1L1, KIF2C, SFXN3, MXRA5, ACTN1, NSMF, BICC1, ATP2B1, LONP1, TPP1, WASF1, MT1G, TRIM28, DDX41, HMGA1, QPCT, PPL, PLCB3, TFF2, FAM50A, STK25, HMOX1, ATP2A3, CLUH, KLC1,
SNAI2, WSB1, TGFB1, KRAS, CNN1, ALDH1A3, TES, SLC7A1, SRRT, PDGFC, VPREB3, METTL17, FBLN1, ST3GAL1, HECTD3, AMOTL2, OSR2, TIMP1, NPAS2, DBN1, FLRT2, HGS, SLIT2, LAMA5, SCG5,
TOX3, SBF1, REG1A, DES, DIO2, TWIST1, PLXNA1, ABLIM3, TBC1D16, PDPK1, ZEB1, ADAMTS1, SLC39A14, PPME1, NUPR1, MAP7, LRFN4, FTH1, PNPLA6, GAA, UBN1, EPHX1, SUPT6H, P3H1, ATP6V0C
